# 7d CLM

Organism: Rattus norvegicus
Source: Enrichr library TG GATES 2020
Set type: genes differentially expressed in rat or human cells and tissues after a compound
Resource: https://toxico.nibiohn.go.jp/english/

Genes (161):
Abca8a, Abcb1a, Acaca, Acmsd, Acsl3, Actg1, Acyp2, Adgre1, Aen, Ammecr1l, Arhgap12, Arrdc3, Bag3, Bcl2l11, Bet1l, Bhlhe40, Bmpr2, Brd10, Btg2, Ca2, Ca3, Cav2, Ccdc80, Ccl5, Ccn2,
Ccnd1, Cdk14, Cela1, Cenpf, Cish, Col14a1, Col3a1, Cpt1a, Creg1, Cry1, Csgalnact1, Cyb5b, Cyp3a23-3a1, Cyp3a9, Cyp4a8, Cyp4v3, Cyyr1, Dab1, Dapk1, Ddit4, Dipk2a, Dnajb1, Dusp1, Dynlt3, Efna1,
Eif2ak2, Enpp5, Epha3, F2r, Fam111a, Fcna, Fga, Fgf1, Fgfr3, Filip1l, Fpgt, Fzd1, Gadd45a, Gas6, GM13377, Gna14, Gpt, Gsta3, Hdhd2, Hdip1, Herpud1, Hhex, Hivep1, Hsd3b7, Idnk,
Igfbp3, INF2Q, Irf2bp2, Irf2bpl, Itga6, Itga7, Jun, Jund, Kifc1, Kin, LOC100909729, LOC100912031, LOC100912093, LOC290071, Lrrc8c, Map4k4, Marcks, Mfhas1, Mmp14, Myc, Myh10, Myo5b, Nat8, Nceh1, Net1,
Nim1k, Nqo1, Nr1d1, Nr1d2, Nrep, Nup58, Orai3, P2ry2, Pelo, Per2, Phlda3, Pigy, Pira2, Plekhf1, Pltp, Popdc2, Prss32, Psmc6, Rapgef4, Rbm39, Rdh5, Reps2, Rhob, Rnf111, Rsf1,
S100a9, Sdr42e1, Serpina7, Sirpa, Skil, Slc16a10, Slc25a25, Slc27a5, Slc39a4, Slc7a7, Slco1a4, Sltm, Smim1, Spin2b, Stac3, Sult1c2a, Sult2b1, Tfrc, Tinagl1, Tmed9, Tmt1b, Topbp1, Trib3, Tuba4a, Tubb2a,
Ube2h, Ugt2a1, Ugt2b1, Vps13c, Vps37b, Wfdc21, Wipf1, Wsb1, Yeats4, Zeb2, Zfyve26
